# Up-regulated Genes Overlapping Between PRC2 KO At 6 Mon And HD Human Patients PMID27526204

Organism: Homo sapiens
Source: Enrichr library HDSigDB Human 2021
Set type: gene signatures collected for Huntington's disease research
Resource: https://www.hdinhd.org/

Genes (39):
CDC50B, CYBRD1, DSP, FOXA1, FOXD2, HAND2, HOXA10, HOXA5, HOXA7, HOXA9, HOXB5, HOXC10, HOXC8, HOXD10, HOXD11, HOXD13, HOXD8, HOXD9, LHX1, LMX1B, MNX1, NKX2-5, PITX1, PITX2, POU4F1,
POU4F2, PYGL, S100A10, S100A9, SFRP2, SHOX2, SIX1, SIX2, SIX6, SLCO4A1, TFAP2C, TLX1, TWIST1, ZIC2

Study: PMID:27526204
